Organism: Rattus norvegicus
Source: Enrichr library DrugMatrix
Set type: genes differentially expressed in rat or human cells and tissues after a compound
Resource: https://ntp.niehs.nih.gov/drugmatrix/

Up-regulated or higher (288):
Aadat Abhd17c Abhd8 Acsl3 Acsl4 Acss2 Adora3 Adss2 Auh Aif1 Aifm1 Akr7a3 Alb Amfr Anapc2 Ankrd13c Anpep Apoc1 Apoo Arf4 Arfgef1 Asic3 Atp1b1 Atp2b1 Atp5f1a
Atp6v1a Baat Banf1 Baz1b Btg2 C1h11orf58 C1qbp Calm3 Calml4 Capn15 Cav1 Ccni Cd74 Cdc42 Cdkn2c Cdv3l1 Chmp5 Chpt1 Chst10 Cisd1 Clcn1 Clpx Clta Clybl Cog4
Col4a5 Crtap Cryz Ctsh Cx3cl1 Cxxc5 Cyp2c6 Cyp2e1 Dapk1 Ddx50 Defb1 Depp1 Dus1l Dusp2 Dusp3 Dusp7 Dync1i2 Dynll1 Dyrk2 Egln1 Ehd1 Eif3h Eif4g2 Emcn Ephx1
Esd Etnk1 Ewsr1 F3 Faap24 Fastkd2 Fbln5 Fbxo9 Fhl1 Flna Fth1 Furin G0s2 Gadd45a Galnt11 Gc Gclc Gclm Ghdc Gk Glb1 Glod5 Glul Gnb1 Gpx3
Grhpr Gsr Gsta3 Guk1 Hadh Hao2 Hddc3 Hexa Hibadh Hmces Hmga2 Hmgb1 Hnrnpk Hnrnpm Hp Hrg Hsbp1 Hsd17b10 Hspa5 Hspa8 Hspe1 Ibsp Id2 Id3 Idi1
Ifrd1 Igfbp5 Il33 Inhbe Ip6k1 Irf2bpl Ivns1abp Jun Kank1 Katnbl1 Kcna2 Kiaa1191 Kmo Krt7 Kti12 LOC120102456 LOC685548 LOC690109 Lrp2 Lrpap1 Lsm5 Lypla2 Mag Mccc1 Med1
Mgat3 Mgp Micos10 Mmp2 Mrfap1 Mrpl41 Mrps30 Mrps5 Mtss1 Myh9 Ndel1 Ndufa3 Ndufa5 Ndufb11 Ndufb5 Ndufb7 Ndufb8 Ndufs2 Ndufv2 Nid2 Nlgn2 Nme2 Nnt Nomo1 Npc2
Nprl2 Nptxr Nr1h4 Nrep Odc1 Osgin1 Pabir1 Pah Papss1 Paxx Pcbp1 Pcca Pck1 Pcsk7 Pecr Perp Pkd2 Pklr Plaat3 Pld2 Plpp6 Pmp22 Pnrc2 Pon2 Popdc2
Ppargc1a Ppfibp1 Ppp2cb Ppp4r3a Psma2 Ptcd3 Ptpa Ptpn7 Pum2 Pxmp2 Qki Rab6a Rai14 Rbm39 Ren Retreg1 Rfk Rida Rnf130 Rps19 Rps20 Rps5 Rps6 Rps8 Rrp7a
Sap18 Scn4a Sec23b Secisbp2l Selenop Septin4 Sert1 Shmt2 Sik1 Slc25a45 Slc29a3 Slc35b2 Slc38a2 Smad5 Smc3 Snw1 Sod1 Sostdc1 Spag9 Sparc Spcs3 Spon2 Src Ssna1 Stmn1
Sult1e1 Dst Swi5 Tacr1 Taf4 Tceal9 Tent4b Timm8a1 Tle5 Tmem150a Tmem167b Tnc Tnfsf12 Tomm22 Tpd52l2 Tpm2 Tpt1 Tsc22d1 Txn1 Ubald1 Ube2v2 Ugdh UGT1A6 Uqcrh Usp21
Usp5 Vamp2 Vdac2 Vegfa Vipr1 Vps51 Wdr13 Wsb2 Zc3h15-ps3 Zfp36 Zfp638 Zfyve21 Zwint

Down-regulated or lower (312):
Pelo, Nudt14, Tuba1b, Akt2, Psma6, Cul3, Gatad1, Kmt5a, Dpp7, Cox7b, LOC100125365, Hoga1, Macrod1, Ephx2, Acy1, Sod2, Cdo1, Prodh2, Hprt1, Lamtor1, Pnp, Ca2, Slc3a2, Nedd8, Bex3,
Mrpl28, C10h5orf15, Park7, Slc22a12, Cmbl, Gfm1, LOC103690178, Enpep, Slco1a1, Maf1, Samm50, Ezr, Kgd4, Acyp1, Uso1, Clcnka, Atp5mc1, Map3k12, Thada, Mrpl17, Tmed7, Iah1, Hsd11b2, Me1, Egf,
Acaa2, Tollip, Sccpdh, Atp5f1d, Canx, Cycs, Espn, Slc22a2, Tmem256, Gprc5c, Mrpl9, Usp7, Pdk2, Timm13, Cyb5b, Rnf10, Acta2, Cdc50a, Tardbp, C13h1orf115, Cbr4, Rpsa, Slc37a4, Fam120a, Rbm8a,
Acadm, Pyroxd2, Nap1l4, Bckdk, Top1, Prkra, Cyp4a8, Mrpl15, Pttg1ip, Gatm, Upb1, Klc4, Eps8, Rtl8a, Fbxo22, Cisd3, Akr1a1, Slc38a3, Ddx6, Pfdn5, Pdia3, Dcn, Mcrip2, Rab29, Dstn,
Snx2, Anxa1, Txndc12, Dpys, Sephs1, Rps15, Tmbim6, Tmem126a, Apoe, Dao, Ankrd37, Slc19a1, Prdx2, Ldhb, Slc22a5, Plpp3, Cstb, Wdfy1, Grpel1, Cideb, P4hb, HIAT1, Uap1l1, Ybx3, Cln6,
Cxcl12, Use1, Echs1, Psmb10, Slc25a10, Ube2r2, Ndrg1, Rpl12, Gucy1b2, Ppp1ca, Lyz2, Thnsl2, Slc6a8, S100a4, Rab11b, Srsf5, Pmpca, Eci3, Ppp1cc, Lamp2, Pgap6, Puf60, Fahd2a, Alas2, Tmem50a,
Gphra, Kifc1, Crym, Atp5f1c, Khk, Trappc6a, Mgst1, Rpl21, Tst, Serp1, C5h1orf210, Slc22a18, Prph, Btf3, Pts, Scoc, Dmgdh, Atp5mc2, Prdx1, Slc27a2, Ssr2, Retsat, Son, Rab11a, Slco1a8,
Naxe, RT1-Da, Mgll, Acadl, Pgam1, Mdh2, Manba, Selenof, Cep19, Urod, Rps17, Fcgrt, Fbp1, Idh3g, Lzts2, Bkgd, Pllp, Ces1c, Tff3, Tmed2, Zfand6, Klf9, Serf2, Gstp1, Dnttip2,
Tagln2, Hnmt, Sesn1, Fmo1, Tmlhe, Rack1, Slc17a5, Bsg, Cnot8, Rpl32, Slc4a4, Acads, S100a16, Slc2a5, Nherf1, Actl6a, Mtarc2, Rpl10a, Plekhb2, Ndfip1, Cyb5a, Gsta2, Adprs, Atp5po, Tmed10,
Rps3a, Rps10, Atp6v1c1, Slc30a9, Cndp1, Isoc2b, Mrps11, Dohh, Sub1, Cpq, Sdhb, Nudt16l1, Timm23, Slc7a7, Arf5, Aspg, Cth, Itm2c, Cd63, Pdcd6ip, Cmpk1, Arhgef12, Bri3, Anapc11, Rpl23,
Psmb7, Emc10, Ppp3ca, RGD1564906, Naxd, Mrps7, Pdcd7, Dnpep, Dio1, Cox5a, Dcxr, Phb2, Rnf7, Rpl10, Acat1, Txndc15, Tmem14c, Eif5, Mbd3, Fibp, Gamt, Xylb, Gbe1, Lamp1, C18h18orf32,
Rpl6, Tnpo3, Plbd2, Mpp1, Pgls, Csde1, Mrpl16, Bckdhb, RGD1561181, Slc25a3, Eif2s1, Mtch2, Ldha, Casr, Ctsf, Abhd14b, Cfl1, Ppp2r1b, Hbp1, Msrb2, Camk2n1, Psmb3, Msrb1, Fam98a, Exosc4,
Immt, Ethe1, Ybx1, Rpl39, Ak3, Tmed9, Tfrc, Csad, Selenow, Gstt3, Ggh, Fbxw5

Set: Fluvastatin-5 mg/kg in Corn Oil-Rat-Kidney-1d
